Gene set: LB-100_SW 1088
Species: Homo sapiens
Database: Harmonizome dataset Tahoe Therapeutics Tahoe 100M Perturbation Atlas
Description: LB-100 perturbation in SW 1088 cell line (Tahoe Therapeutics)
Set type: drug perturbation
Association: gene-drug perturbation associations by differential expression of gene following drug perturbation
Measurement: gene expression by RNA-seq

Increased expression (100):
- GAPDH (glyceraldehyde-3-phosphate dehydrogenase)
- CD44 (CD44 molecule (IN blood group))
- FN1 (fibronectin 1)
- MYH9 (myosin heavy chain 9)
- EXT1 (exostosin glycosyltransferase 1)
- KYNU (kynureninase)
- ASPH (aspartate beta-hydroxylase)
- GLIS3 (GLIS family zinc finger 3)
- PLOD2 (procollagen-lysine,2-oxoglutarate 5-dioxygenase 2)
- FTH1 (ferritin heavy chain 1)
- ZSWIM6 (zinc finger SWIM-type containing 6)
- MEF2A (myocyte enhancer factor 2A)
- IMMP2L (inner mitochondrial membrane peptidase subunit 2)
- CALD1 (caldesmon 1)
- ANKRD11 (ankyrin repeat domain 11)
- SERPINE2 (serpin family E member 2)
- PDLIM5 (PDZ and LIM domain 5)
- PTPN14 (protein tyrosine phosphatase non-receptor type 14)
- RPL11 (ribosomal protein L11)
- NFAT5 (nuclear factor of activated T cells 5)
- NAV1 (neuron navigator 1)
- HSP90AA1 (heat shock protein 90 alpha family class A member 1)
- RPL37A (ribosomal protein L37a)
- PRELID2 (PRELI domain containing 2)
- MACF1 (microtubule actin crosslinking factor 1)
- FUS (FUS DNA/RNA binding protein)
- EPAS1 (endothelial PAS domain protein 1)
- PTMA (prothymosin alpha)
- WWOX (WW domain containing oxidoreductase)
- INTS6 (integrator complex subunit 6)
- HNRNPA2B1 (heterogeneous nuclear ribonucleoprotein A2/B1)
- ERC2 (ELKS/RAB6-interacting/CAST family member 2)
- CRIM1 (cysteine rich transmembrane BMP regulator 1)
- ANXA2 (annexin A2)
- RBFOX2 (RNA binding fox-1 homolog 2)
- ZNF292 (zinc finger protein 292)
- GSE1 (Gse1 coiled-coil protein)
- VMP1 (vacuole membrane protein 1)
- DCBLD2 (discoidin, CUB and LCCL domain containing 2)
- SLC39A14 (solute carrier family 39 member 14)
- SETBP1 (SET binding protein 1)
- ITGA2 (integrin subunit alpha 2)
- NFE2L1 (NFE2 like bZIP transcription factor 1)
- RUNX1 (RUNX family transcription factor 1)
- RPS12 (ribosomal protein S12)
- TBCA (tubulin folding cofactor A)
- TGFBI (transforming growth factor beta induced)
- JMJD1C (jumonji domain containing 1C)
- RPS6 (ribosomal protein S6)
- RACK1 (receptor for activated C kinase 1)
- EXOC4 (exocyst complex component 4)
- ARID5B (AT-rich interaction domain 5B)
- MAP4K4 (mitogen-activated protein kinase kinase kinase kinase 4)
- MED13L (mediator complex subunit 13L)
- ENO1 (enolase 1)
- VIM (vimentin)
- HIVEP2 (HIVEP zinc finger 2)
- SLC4A7 (solute carrier family 4 member 7)
- EIF5B (eukaryotic translation initiation factor 5B)
- PTK2 (protein tyrosine kinase 2)
- RALY (RALY heterogeneous nuclear ribonucleoprotein)
- RPL5 (ribosomal protein L5)
- SMYD3 (SET and MYND domain containing 3)
- ECE1 (endothelin converting enzyme 1)
- HIF1A (hypoxia inducible factor 1 subunit alpha)
- TPM4 (tropomyosin 4)
- HNRNPU (heterogeneous nuclear ribonucleoprotein U)
- ZBTB20 (zinc finger and BTB domain containing 20)
- SYNJ2 (synaptojanin 2)
- BHLHE40 (basic helix-loop-helix family member e40)
- SERPINE1 (serpin family E member 1)
- TAS2R14 (taste 2 receptor member 14)
- SLC2A3 (solute carrier family 2 member 3)
- SRRM2 (serine/arginine repetitive matrix 2)
- CLIC4 (CLIC family member 4)
- PALM2AKAP2 (PALM2 and AKAP2 fusion)
- FBXL7 (F-box and leucine rich repeat protein 7)
- FAF1 (Fas associated factor 1)
- ZNF638 (zinc finger protein 638)
- FAT1 (FAT atypical cadherin 1)
- DST (dystonin)
- FAM20C (FAM20C golgi associated secretory pathway kinase)
- LGALS1 (galectin 1)
- AUTS2 (activator of transcription and developmental regulator AUTS2)
- SLC6A6 (solute carrier family 6 member 6)
- SP100 (SP100 nuclear body protein)
- BSG (basigin (Ok blood group))
- EHBP1 (EH domain binding protein 1)
- LOC112694756 (uncharaterized LOC112694756)
- SYNE2 (spectrin repeat containing nuclear envelope protein 2)
- RPL34 (ribosomal protein L34)
- PTPRM (protein tyrosine phosphatase receptor type M)
- PSD3 (pleckstrin and Sec7 domain containing 3)
- KLF10 (KLF transcription factor 10)
- PHIP (PHIP subunit of CUL4-Ring ligase complex)
- VCL (vinculin)
- RAD51B (RAD51 paralog B)
- RYBP (RING1 and YY1 binding protein)
- ATP2B1 (ATPase plasma membrane Ca2+ transporting 1)
- SQSTM1 (sequestosome 1)

Decreased expression (100):
COL6A3, SPARC, F3, HSPA5, COL1A2, HYCC1, CALU, TMEM165, GOLGA4, P4HA1, P4HB, ZMYND8, IL6, CXCL8, GARS1, CDH13, LOX, CDK13, TMEM158, COL5A2, LAMB3, WSB1, ARF4, PDIA3, ABCA1,
NAMPT, CLINT1, NDRG1, AP3B1, POLR2A, TNPO3, TENT5A, KAZN, NBAS, ESYT2, SRP54, ATP13A3, P4HA2, ZCCHC7, LMAN1, ZC3HAV1, PHLDA1, PTPN12, ITCH, CANX, RHEB, DDB1, PRRC1, SCFD2, IARS1,
UBC, KLF7, PDIA5, LIMS1, SKIC3, MYADM, PLAUR, GOLPH3L, SETD5, MAP1LC3B, HSPA9, CADM1, TRPM7, HERPUD1, TFG, SCARB2, SERINC3, ARRDC3, SEC24A, GFPT1, KLHDC10, COPA, JARID2, GNB2, SPTBN1,
DIAPH3, KDM5B, KRIT1, TPM1, APAF1, ANKIB1, ELF2, NOP58, LUC7L, MMP12, CIRSR, RUFY2, STC1, RAI1, MMAB, AHCTF1, RPS6KC1, TULP3, MSN, TM4SF1, FNBP4, LTN1, ITPR1, TMSB10, RINT1
